CRCGN012_HEPG2_24H:L07
Homo sapiens, Harmonizome dataset Carcinogenome Chemical Perturbation Carcinogenicity Signatures

tryptophan 40.0 um perturbation at 24 h in HEPG2 (Carcinogenome)

Set type: small molecule perturbation
Association: gene-small molecule perturbation associations by differential expression of gene following small molecule perturbation
Measurement: gene expression by L1000 assay

Increased expression (38):
CYCS, PHKG2, STAP2, NR1H2, SQOR, LCN2, CIAO3, WDTC1, VAT1, E2F2, ADGRE5, ATP11B, STIMATE, KLHL21, SRC, CCDC85B, SOCS2, NUDT9, PRR15L, EPHB2, CASP10, MVP, AXIN1, INPP4B, TXNRD1,
ABCC5, HERC6, CDX1, NFATC4, CCL24, RPS6KA1, RNF186, NOX1, MUC4, CEACAM5, ABHD6, DERA, KDM5A

Decreased expression (25):
KDM3A, IARS2, SLC7A5, PPP2R3C, ITGAE, ITGB1BP1, CNDP2, DNM1L, CDC20, USP6NL, SLC35F2, ADI1, CCNB2, LOC124907782, GNAS, TCEAL4, PSRC1, ZNF586, UGDH, PCNA, RNF167, ANKRD10, EIF5, CASP7, YME1L1
